# ERBB4 knockdown 96h HT29

Organism: Homo sapiens
Source: Enrichr library L1000 Kinase and GPCR Perturbations
Set type: genes differentially expressed after knockdown, knockout, mutation or overexpression of the named gene
Resource: https://clue.io/

Up-regulated or higher (300):
CHMP5, LARS1, GPATCH8, DYNC2I1, TOMM40, UTP25, KLF15, ELL2, CDK12, EIF2B4, SPG21, SEC23A, COLQ, GRB10, GNG10, ABL1, GRIA3, UBR7, ZBTB11, PDE1B, IPO4, EPS8L2, RDH8, GRK2, GJD2,
LIAS, HOXB6, PTCD2, DCTPP1, TFB2M, THRA, ATF7, FAM153A, TRGV5, COQ4, ANKRD10, SLC25A37, SCAND2P, SULT4A1, DNAAF11, CCNA1, MAPK8, B4GALT7, RGSL1, FSCN3, RPL28, CAPZA1, ACR, DENND1C, ENTPD6,
METTL25B, ALX3, USP9Y, PIGF, SRCAP, AGFG1, DNAJA4, TEX11, KCNH4, PNP, C22orf31, MAP9, CD22, GJB3, CDH7, MAGEA8, RINT1, INTS3, CHML, TRMU, H2AC25, POLI, ATP4B, ATF1, HOOK1,
WNT8B, PRKD1, MEFV, GJA9, BTN3A1, AIRIM, CMKLR1, LRRC8D, KDM6B, COLEC10, CRYAA, ENTPD3, CEBPA, KCNJ9, OR7E19P, VPS72, IKBKE, ERICH1, SEMA7A, NOL8, POT1, CANT1, POLR2I, ABCB8, KLK2,
PI15, TLR8, SMCP, PDCD5, POM121L2, IL3, ZMYM4, PKIG, IFNB1, SMG8, TRIM46, FOXI1, RPLP2, OBSCN, PPP2R1A, RPS27, KLHL26, SAT1, ODAD2, ITGB4, ZNF606, FBXO22, RPRD1A, HSD17B7, TMCO6,
LAMB3, LMO4, GCC1, GJC2, TUT7, SNAPC3, SND1, KPLCE, SOX11, DUX4L8, MAGEC2, TRIP11, BMP10, PMFBP1, TAPT1, ZNF835, YY2, TERF1, TULP2, NCR2, MSL3, GPR52, ERBB4, CPT2, CHRNA5,
FUT7, WDR47, MGST2, PKDREJ, NENF, ITPKC, GP2, MTUS2, CCDC30, LSM4, MPC2, MAP2K3, CREB5, ANKZF1, PCBD1, OR1F2P, NAAA, ADPRH, TPD52L2, HNF1B, MRPS7, ASCL3, FSHB, WHR1, GABRQ,
CEACAM3, SALL2, HSPA6, ANGEL1, PROP1, DHDDS, TWNK, TBC1D22A, PRELP, SIPA1, E2F2, KLF17P1, DGKI, RASSF7, EAPP, ULBP1, PNO1, SPP1, OR7E47P, NDST3, ADH1A, RENBP, KCNMA1, GADD45G, SOCS6,
TF, FLJ20712, HMGN2, HLA-F-AS1, MTERF3, CYP1A1, TSNAXIP1, IFNA21, RNF14, INE1, HIPK2, CHST5, CASP9, AVPR2, SLC66A2, APOL5, MNAT1, BTN2A2, USP2, ZBTB7B, MCTP2, VPS4B, FOLH1, PROZ, FAM114A2,
LHFPL2, ZNF638, KIF17, CNTN5, BET1, SLN, FZD3, ZMYND10, ZBBX, EPM2A, IKZF1, CAMK4, PRR34, GFRA2, PCDHB1, MAPKAPK5-AS1, SIGLEC7, CFAP43, ZNF160, CRYBG2, CLCN5, RSRC2, MAP2K5, CIB2, AIRE,
SIRT7, CBL, RAP1GAP, HLA-DRB6, DLEC1, RAB28, KDM4D, MAP3K13, HMGXB3, LUZP1, DHCR7, FSTL4, HSF4, CDON, EGR2, ATP5F1D, TTC38, CD5, TTTY15, MNMIP1, RPS3A, PDHA2, NYX, ZNF764, SERPINA3,
RRP12, PDE7B, OR7A5, CNR1, GNAI1, ATXN8OS, GNPDA1, WDR73, KIR2DS5, ICA1, NUP88, KIAA0753, RPGR, SKIC2, MS4A5, FGF16, GRM2, POLR2L, CD68, ZNRF4, BTN1A1, EFHC2, WNT6, BICD1, PRRG3

Down-regulated or lower (300):
ABCB4, ADAMTS8, ADRA1A, ADRB3, AGBL5, AGTR2, ALDOA, ALDOAP2, ALMS1, ALX4, ANAPC15, ANKRD36BP2, ANKS1B, AP4M1, APBB3, API5, ART4, ASCL2, ASXL1, ATG2B, ATP2B3, ATP6V0A2, ATXN7L1, AURKA, BAP1,
BCAP29, BCL2, BCL2L1, BFSP2, BICRAL, BMP4, BRDT, BRIP1, BSCL2, BTN2A3P, BUB1, C8A, CAMK2G, CAPN11, CBARP, CCDC82, CCNB1, CCT8L2, CDC25A, CDC25B, CDK13, CDKL5, CDX4, CENPN, CGGBP1,
CHRNA4, CIAO1, CLCNKB, CLIC4, COA1, COL13A1, CPAP, CPSF1, CTSE, CXCR5, CYP19A1, CYP2A7P1, CYP2E1, DCLRE1B, DCTN1, DHX38, DIAPH2-AS1, DIRAS2, DKFZP586I1420, DLD, DOCK10, DSTYK, DUSP6, EEF1A1, EEIG1,
EIF5, ELAC1, ELK4, EMC6, ENTPD2, EPB41L4A-DT, EPN1, ERF, ESRRG, EXOSC1, F2RL3, FAM13C, FGF8, FILIP1L, FOXL1, FTL, FXN, GABRR1, GALR2, GAN, GDNF, GNAS, GNMT, GPR161, GPR25,
GRM1, GSN-AS1, GSPT1, GUCY2F, GYPE, H1-1, H2AC15, H3C3, H4C13, HACD3, HARS1, HAT1, HCFC1, HEXA-AS1, HGFAC, HIF1A, HLA-DRB4, HMGXB4, HPR, HSPA12A, HSPA8, ID2B, IFNA6, IFT140, ILK,
ILRUN, INCENP, KANK3, KAT7, KCNAB3, KCNN4, KDM1A, KIF24, KIF2A, KLHL1, KLK15, KNL1, LBR, LIMK2, LMO1, LMTK2, LOC100507164, LOC1720, LOC400084, LOC646934, LZTS1, MAGEB3, MAN1A2, MAPK4, MAPK8IP3,
MATN3, MBL1P, MCF2, MGAT5, MICB, MICU1, MPIG6B, MTNR1B, MYH13, MYT1L, N4BP2L1, NAG18, NAT8B, NDUFAF5, NECTIN1, NEU3, NMUR1, NSDHL, NUP160, OBSL1, OPRM1, P4HB, PAFAH1B1, PAX5, PCBP3,
PCDHA5, PCDHB8, PCNX1, PDE6A, PFDN1, PGP, PHAF1, PICALM, PIGQ, PKD1, PKD2L2, PLEKHH3, POLL, POM121, PON1, POU3F4, PPEF1, PPIA, PPIP5K1, PPM1B, PPP1R15A, PPT2, PRDM16, PREB, PRKAA2,
PROSER1, PSTPIP2, PTPN1, QTGAL, RAD51, RAD54L, RBM17, RBM34, RBPJL, RFNG, RFXAP, RNF220, RNF31, ROS1, RPL19, RPL23A, RPL30, RPL32, RPL34, RPL35A, RPL41, RPL7A, RPL9, RPP30, RPS10,
RPS13, RPS18, RPS20, RPS24, RPS4X, RUNX1, RUNX3, SAP30BP, SAXO6, SCCPDH, SCN11A, SDHB, SEC63, SENP3, SENP5, SH3GLB1, SHANK1, SHC1, SLC25A30, SLC25A42, SLC26A10P, SLC26A6, SLC2A4, SLC35F2, SLC43A3,
SMARCD1, SMARCE1, SMIM2, SNAP91, SP1, SPATA1, SPATA31C2, SPTBN2, SPTLC3, SS18, SS18L1, SUPT20H, SYDE1, SYN1, TAOK2, TAS2R14, TCL6, TGFBRAP1, TIMCC, TIMELESS, TKTL1, TMEM212, TNK2, TOX, TPGS2,
TPO, TPSAB1, TPSB2, TRAFD1, TRBV10-2, TREH, TRHDE, TRPC3, TTTY2, TUBGCP5, UBE2D2, UBIAD1, WWC3, XPO6, ZBTB17, ZC2HC1A, ZNF154, ZNF174, ZNF222, ZNF267, ZNF771, ZNF79, ZNF839, ZNRD2, ZP2
